Gene set: Genes Changed By 1.0 Mg/Kg PDE10A Inhibitor In Cortex Of HdhQ175 Mice GSE89505
Species: Mus musculus
Database: Enrichr library HDSigDB Mouse 2021
Study: GSE89505
Set type: gene signatures collected for Huntington's disease research
Resource: https://www.hdinhd.org/

Genes (84):
Slfnl1, Wnt8a, Ccer1, Il1rn, Tpsb2, Mns1, Ubash3a, Triml2, Depp1, H2bc6, Lefty2, Ticam2, Sack1g, Glipr1, Aoah, Xkr4, Cfap161, Unc5cl, Trac, Slc28a1, Kctd16, Bdh2, Dmbx1, C2cd4d, Ildr1,
Skor1, Slc6a16, Ttll6, Sln, Hjv, Vax1, Lsm7, Itk, Tbx5, Ccdc180, Rab38, Muc19, Acp5, Zcchc13, Nat1, Trim63, C2cd4a, Efcab10, Cma1, Gucy1a2, Scand1, Bst1, Mafa, Hao1, Egr4,
Galnt2, Prss27, Tnni2, Six1, Psmb11, Ptpn18, Lactbl1, Themis, Mtfr2, Dmrta2, Cfap77, Gc, Rp1l1, Brip1, Gchfr, Ly6g6f, Lnpep, Mmp8, Tmprss11a, Spata45, H2ac23, Nkpd1, Rd3l, Sppl2c, C3,
Shcbp1, Ntng1, Fam187b, Npffr1, Atp6v1b1, Tcfl5, Mc2r, Tmem114, Slc3a1
